Organism: Homo sapiens
Source: Harmonizome dataset LINCS L1000 CMAP Signatures of Differentially Expressed Genes for Small Molecules
Set type: small molecule perturbation
Association: gene-small molecule associations by differential expression of gene following small molecule perturbation
Measurement: gene expression by L1000 assay

Increased expression (43):
ADAM8, ADAMTS5, ADIRF, AQP3, ASNS, ASPN, ATF3, BMP4, CDH11, CEMIP, CHAC1, CHI3L1, CITED2, CRYAB, CST6, CXCL14, EGR1, GAL, GPX3, GREM1, HCAR3, HMOX1, IER3, LTBP3, LY6D,
MAB21L2, MAPKAPK5, MBNL2, MXRA8, OLFML3, PDLIM4, PITX1, SERPINE1, SLC38A1, SLURP1, STK38L, TIMP3, TRD, TRDV3, VEGFA, YBX3, ZBTB18, ZFP36L2

Decreased expression (22):
- 1060P11.3
- AP2B1 (adaptor related protein complex 2 subunit beta 1)
- BTBD3 (BTB domain containing 3)
- COL4A6 (collagen type IV alpha 6 chain)
- COL7A1 (collagen type VII alpha 1 chain)
- DMD (dystrophin)
- EIF5 (eukaryotic translation initiation factor 5)
- EZH2 (enhancer of zeste 2 polycomb repressive complex 2 subunit)
- HLA-DQA1 (major histocompatibility complex, class II, DQ alpha 1)
- HLA-DQB1 (major histocompatibility complex, class II, DQ beta 1)
- NOTCH2 (notch receptor 2)
- NPTX2 (neuronal pentraxin 2)
- NR2F1 (nuclear receptor subfamily 2 group F member 1)
- PDLIM1 (PDZ and LIM domain 1)
- PIP (prolactin induced protein)
- PON2 (paraoxonase 2)
- RAE1 (ribonucleic acid export 1)
- RBM8A (RNA binding motif protein 8A)
- SPON1 (spondin 1)
- TARDBP (TAR DNA binding protein)
- TFAP2A (transcription factor AP-2 alpha)
- WNT5A (Wnt family member 5A)

Gene list: BRD-K63511615_-666_HEPG2_6.0_h_10.0_um
